Gene list: BRD-K62263376
Species: Homo sapiens
Database: Harmonizome dataset LINCS L1000 CMAP Chemical Perturbation Consensus Signatures
Set type: small molecule perturbation
Association: gene-small molecule associations by differential expression of gene following small molecule perturbation
Measurement: gene expression by L1000 assay

Increased expression (92):
- STAT5B (signal transducer and activator of transcription 5B)
- MCOLN1 (mucolipin TRP cation channel 1)
- COPB2 (coat protein complex I subunit beta 2)
- ACRV1 (acrosomal vesicle protein 1)
- MEF2C (myocyte enhancer factor 2C)
- MAP4K4 (mitogen-activated protein kinase kinase kinase kinase 4)
- DDX4 (DEAD-box helicase 4)
- AKAP12 (A-kinase anchoring protein 12)
- IL10 (interleukin 10)
- SMCP (sperm mitochondria associated cysteine rich protein)
- ADAM30 (ADAM metallopeptidase domain 30)
- CYLC2 (cylicin 2)
- PGK2 (phosphoglycerate kinase 2)
- SSR2 (signal sequence receptor subunit 2)
- TCP11 (t-complex 11)
- ZPBP (zona pellucida binding protein)
- CPEB1 (cytoplasmic polyadenylation element binding protein 1)
- ULK4 (unc-51 like kinase 4)
- LDHC (lactate dehydrogenase C)
- CGREF1 (cell growth regulator with EF-hand domain 1)
- SPATA6 (spermatogenesis associated 6)
- PDHA2 (pyruvate dehydrogenase E1 subunit alpha 2)
- OPRL1 (opioid related nociceptin receptor 1)
- SLC24A2 (solute carrier family 24 member 2)
- GARNL3 (GTPase activating Rap/RanGAP domain like 3)
- HS3ST2 (heparan sulfate-glucosamine 3-sulfotransferase 2)
- DDX39A (DExD-box helicase 39A)
- MATK (megakaryocyte-associated tyrosine kinase)
- SOCS7 (suppressor of cytokine signaling 7)
- MROH7 (maestro heat like repeat family member 7)
- TULP2 (TUB like protein 2)
- SPAG4 (sperm associated antigen 4)
- ACSBG2 (acyl-CoA synthetase bubblegum family member 2)
- CR1 (complement C3b/C4b receptor 1 (Knops blood group))
- CEACAM7 (CEA cell adhesion molecule 7)
- GBA1LP (glucosylceramidase beta 1 like, pseudogene)
- AOC1 (amine oxidase copper containing 1)
- ADGRG3 (adhesion G protein-coupled receptor G3)
- CAMK1G (calcium/calmodulin dependent protein kinase IG)
- CDHR2 (cadherin related family member 2)
- PDK1 (pyruvate dehydrogenase kinase 1)
- GCNT3 (glucosaminyl (N-acetyl) transferase 3, mucin type)
- SHCBP1L (SHC binding and spindle associated 1 like)
- PREPL (prolyl endopeptidase like)
- PRPH2 (peripherin 2)
- FSCN3 (fascin actin-bundling protein 3)
- RARB (retinoic acid receptor beta)
- SLC3A1 (solute carrier family 3 member 1)
- ZNF365 (zinc finger protein 365)
- CETN1 (centrin 1)
- BPI (bactericidal permeability increasing protein)
- ADCY9 (adenylate cyclase 9)
- RASSF1 (Ras association domain family member 1)
- PRKACB (protein kinase cAMP-activated catalytic subunit beta)
- TXNDC9 (thioredoxin domain containing 9)
- POLR3C (RNA polymerase III subunit C)
- CNNM4 (cyclin and CBS domain divalent metal cation transport mediator 4)
- PRR5L (proline rich 5 like)
- MS4A5 (membrane spanning 4-domains A5)
- CEACAM3 (CEA cell adhesion molecule 3)
- TNFRSF13B (TNF receptor superfamily member 13B)
- GPX7 (glutathione peroxidase 7)
- TET3 (tet methylcytosine dioxygenase 3)
- SLC12A6 (solute carrier family 12 member 6)
- SERPINB6 (serpin family B member 6)
- ATP8A2 (ATPase phospholipid transporting 8A2)
- STAT5A (signal transducer and activator of transcription 5A)
- DZIP1 (DAZ interacting zinc finger protein 1)
- ISYNA1 (inositol-3-phosphate synthase 1)
- RNFT1 (ring finger protein, transmembrane 1)
- SIGLEC5 (sialic acid binding Ig like lectin 5)
- ARPP21 (cAMP regulated phosphoprotein 21)
- DYRK1B (dual specificity tyrosine phosphorylation regulated kinase 1B)
- EPB41L4A (erythrocyte membrane protein band 4.1 like 4A)
- RPGRIP1 (RPGR interacting protein 1)
- ADCY3 (adenylate cyclase 3)
- FAR2 (fatty acyl-CoA reductase 2)
- MAST2 (microtubule associated serine/threonine kinase 2)
- IL6R (interleukin 6 receptor)
- NHEJ1 (non-homologous end joining factor 1)
- CATSPERG (catsper channel auxiliary subunit gamma)
- RFPL1S (RFPL1 antisense RNA 1)
- EXTL1 (exostosin like glycosyltransferase 1)
- NSF (N-ethylmaleimide sensitive factor, vesicle fusing ATPase)
- TCN1 (transcobalamin 1)
- ZNF134 (zinc finger protein 134)
- PHACTR1 (phosphatase and actin regulator 1)
- GOSR2 (golgi SNAP receptor complex member 2)
- SLC4A4 (solute carrier family 4 member 4)
- ANKRD7 (ankyrin repeat domain 7)
- LRP3 (LDL receptor related protein 3)
- ANK3 (ankyrin 3)

Decreased expression (87):
ENOSF1, NSDHL, NGRN, CXCL11, PLEK2, APBB2, CXCL10, HSD17B10, ARR3, HTR5A, ADGRE1, MAN1A2, S100A5, GLUD1, NDST4, PSMB2, IL15RA, KLF8, HOXA3, NDUFB2-AS1, FAM174B, CCNP, CCDC85C, CXCR6, DSP,
PLCB3, IFNA6, MINAR1, CTLA4, INTS14, HIF3A, VSX1, ZNF710, TNN, MT1X, RO60, AURKC, SLC26A4, DHX35, AOC4P, SYNCRIP, DENND1A, RPUSD2, KCNC3, GNRH2, CXCL9, SCNN1G, SLC5A4, TECTA, NOD2,
CLPS, GRIN2C, NEBL, C10orf95, MYOC, CCNI, PCDHB1, SLC7A7, SPRED2, NEU3, CDC25B, DHFRP3, ZP2, CNGB3, KRT8, TMA7, RASL12, CCL25, LAS1L, ZBED2, GRM1, SPEG, DUOX1, CD9, E2F2,
RHBG, MTMR1, BTG2, CDH1, AOC3, RABGAP1, MAPKAPK3, TM9SF3, SLC25A28, TYW1, SMAD5-AS1, IKBKE
